# FSCN1

Organism: Homo sapiens
Source: Harmonizome dataset LINCS L1000 CMAP CRISPR Knockout Consensus Signatures
Set type: gene perturbation
Association: gene-gene associations by differential expression of gene A following perturbation of gene B
Measurement: gene expression by L1000 assay

fascin actin-bundling protein 1. This gene encodes a member of the fascin family of actin-binding proteins. Fascin proteins organize F-actin into parallel bundles, and are required for the formation of actin-based cellular protrusions. The encoded protein plays a critical role in cell migration, motility, adhesion and cellular interactions. Expression of this gene is known to be regulated by several microRNAs, and overexpression of this gene may play a role in the metastasis of multiple types of cancer by increasing cell motility. Expression of this gene is also a marker for Reed-Sternberg cells in Hodgkin's lymphoma. A pseudogene of this gene is located on the long arm of chromosome 15. [provided by RefSeq, Sep 2011] (NCBI Entrez Gene Database, 6624)

Increased expression (250):
BLTP2, FABP4, CASP10, KRT13, DHRS2, CYP4B1, CRABP2, STK10, SLC38A1, DEFB1, S100A2, TMEM45A, FOXO1, PBXIP1, GLUL, CITED2, CPE, NNT, XIC, PXDN, ITGA6, KRT17, TACSTD2, CD55, MMP2,
HSPB8, KRT5, ACKR3, HACD3, SNX7, HSPA4L, HSPH1, IL6ST, CAV1, SPRR3, CLEC2B, TBX3, SCGB1A1, SRSF1, YBX3, GSTA1, MFAP4, VTCN1, MAN2A1, ID1, PHACTR2, EZR, FPGS, LRRFIP1, NIBAN1,
DDX3X, KRT6A, CSGALNACT1, CLEC3B, STAM, CANX, IL6, IL32, G0S2, TSPYL5, PPP4R3A, RGCC, NBPF10, ADAM10, COL6A2, HMOX1, IL1RN, ARMCX1, ITPR1, PDZK1IP1, RNF10, TNS1, DPT, ARMCX2, TCF4,
EIF4G1, IRF8, PTPRE, SPTBN1, PIK3CD, TFPI, ANXA3, MDFIC, BMP2, MBOAT7, PEG10, FRY, GLS, CA2, RUBCN, EIF5A, SIK1, KANK2, CELF1, FAM222B, TNXB, ABHD4, SASH1, CD74, MAPK1,
FZD6, SUPT6H, KRT15, LMO2, SPRR1B, S100A8, PLK2, SLIT2, F13A1, GLA, HEATR1, ECHDC1, ISLR, CAV2, STIP1, ZHX2, UCP2, SPAG5, MXRA5, RFC5, ZC3HAV1, MDM2, OLFML2A, ABLIM1, RAB21,
HSPA6, CILP, HSPA9, SERPINB2, AMOTL2, RC3H2, DUSP1, PEG3, TRAM1, PDGFD, CD34, RNF6, TRAF4, HSPE1, FBLN1, KRT14, LAMA2, SOD2, CD40, TSC22D2, TPD52L1, UBE2H, DENND1B, TAGLN, CCND2,
YME1L1, LCP1, PDE2A, GULP1, GNAS, SLCO4A1, EGFL6, TNFAIP1, GABARAPL1, MIR22HG, CFD, LY6D, AKAP8, ABHD3, BAZ2B, SEC14L1, ARMCX3, TNFSF10, CASK, CLDN1, FGFR1, FNDC3B, FRS2, AHCYL2, WFDC2,
HSPA2, AKAP13, FMOD, CREB3L2, HECA, P2RX1, ENTREP1, PGGHG, COL6A1, ZNF117, CNOT6, THBD, TENT5A, EPHA2, VCL, HSPA5, COL11A1, SMARCC2, MAN1A1, GSPT1, SUPV3L1, RNF167, LPP, TCF12, ABCA1,
YES1, TGFBR3, MPDZ, SST, BCL6, UBA6, TIMP3, PTPN13, MUC4, SIRT3, KTN1, FCGRT, SDC2, CUX1, NIT1, CHN1, BRD4, ETS2, ADGRL2, MMP10, RTN4, CELF2, IFNGR1, RAB11FIP1, GAS7,
COL15A1, ARHGAP45, ARG2, LHFPL6, SERHL2, NCOR1, DLG1, MBNL2, TNFRSF21, RAB7A, MNAT1, CXCL6, CSTA, SMAD7, GARS1, TGIF1, KPNA4, ABR, CX3CL1, NAA15, CREBZF, MECP2, LYPD3, TSPO, MT1E

Decreased expression (250):
DIPK1A, BAMBI, C2CD5, NVL, CEACAM5, GRIA2, TOX3, AGR2, PRUNE2, IGFBP2, APOBEC3B, ABCC4, RPS4Y1, RGS10, S100P, SPOCK1, SMYD3, FABP1, ACOX2, E2F2, SOX9, CHN2, SRPX, GMDS, ABCC3,
SCG5, TFF1, PLCB4, DUSP22, PDGFC, ALCAM, PTPRN2, AMACR, NNMT, TMEM14A, CDH17, SNAP25, SELENOW, TSPAN8, NR2F6, SCO2, MEN1, SRGN, ERAP2, THYN1, DEGS1, MANSC1, MLPH, NTS, RCAN1,
CAMK2N1, COQ8A, CLC, TBC1D8, SAMSN1, HILPDA, UQCRC1, NANOG, CDC42EP3, PCNA, IFRD2, PSMB9, ENO2, GGCT, SAC3D1, TFF3, HEY1, SLC4A4, F3, SYT1, MARCKSL1, INSM1, DDIT4, AKR7A2, CD58,
RGS2, PNMA2, SATB2, OAS1, ANAPC15, CHEK1, SERPINA1, AGTR1, SLC3A1, GPX2, PMP2, KLK6, LGALS3BP, NID2, CST3, KRT20, CTSZ, FIBP, NEBL, SUV39H1, RAB40B, RNF43, TMSB15A, TP53I3, PLEKHA5,
TYRP1, RTN1, BHLHE41, CEACAM6, THBS1, MRPS2, VIL1, YTHDF1, LGALS4, TFR2, SLC39A8, RSAD1, PRDX4, NEIL3, DDX42, STMN2, CCNB2, CHGB, PADI2, ELF5, ECI2, BUB3, ERCC1, SRC, ARHGAP22,
TMPRSS4, DOCK4, NQO2, NPY, FAM162A, UBE2L6, POLD2, SIRT5, KLHL23, AREG, TMEM38B, HNMT, TMEM160, AASDHPPT, PRSS3, EDF1, NUDT11, ATF5, CRYM, GAP43, CLNS1A, CEMIP, IFI35, NR2F1, RFK,
NINJ2, RELN, SLC26A3, HLTF, SLC12A2, LSM4, NUSAP1, MEP1A, PAH, STON1, NANS, ATP2C2, YIF1A, ODC1, NEK2, ST18, C3, NOP53, NRCAM, RAI14, HOXA10, AOC1, BPHL, STAMBP, PRPF6,
H2AC25, FRG1, DNPH1, LEF1, LY6E, ETV4, CXCL3, FAR2, PPDPF, LEFTY1, METTL18, GPX4, ICA1, IGBP1, LPAR1, MICALL2, NDUFA9, TSEN2, H2AC6, POLR2H, MRPL48, LRRC31, NTHL1, POLB, AP2S1,
ATP5MC1, PECR, SLC27A2, SKIC8, CANT1, RNF187, COMMD3, UROS, SLC44A4, DPEP3, AOPEP, PITX3, PRIM1, FTH1, CACNA1D, CHEK2, REX1BD, BMI1, GALNT11, TCTA, PAK1, MTERF3, SHLD2, NBAS, TARBP1,
HPCAL1, NSG2, AHR, ARPC4, SMYD2, UGT2B17, SEZ6L2, TMC5, GFAP, NSL1, DNAJC22, LUC7L3, ARL4A, NCAPD3, EIF4E2, COX15, H1-2, NME1, ATOX1, DLEU1, TBC1D12, CKS2, ENTPD6, ASRGL1, PCSK1

Link: https://ncbi.nlm.nih.gov/gene/6624
